Organism: Homo sapiens
Source: Harmonizome dataset CM4AI KOLF21J CRISPRi Gene Perturbation Atlas
Set type: gene perturbation
Association: gene-gene perturbation associations by differential expression of gene A following perturbation of gene B
Measurement: gene expression by RNA-seq

Increased expression (281):
CHRNG, PAX2, OLIG1, OPRL1, SLC23A3, SLC9C2, SPRR1B, ASMT, UBE2U, TRPV5, HSBP1L1, NOTUM, GMFG, CCNB3, HYAL4, OSGIN1, ADGRE3, IGFL4, IGFL3, CD19, TMEM176A, BTK, TSGA13, PRSS41, HGF,
SSTR1, SERPINE3, PGBDF, OR1L8, SLC28A2, REM1, ACY3, SLC22A7, TIE1, ALDH8A1, PANO1, CCDC87, BTBD16, SCIN, NPR3, FXYD3, ZC2HC1B, OVCH1, MYO1A, RASSF4, KCNE4, KCNE2, OR6A2, F2, LACTBL1,
CCDC38, SYCE3, NAA11, ATOH8, TAS2R13, MPL, PRDM16, CLEC2A, SPATA31G1, MYPN, GPR37L1, LY6K, TBX10, FAM228A, F5, ABCA9, ARL14EPL, SDR16C5, CNTN6, WDR93, TMEM119, ACSL5, MGAM, ALX4, LOC114841035,
CIMAP1B, CTXND1, C20orf204, IHO1, TEX13C, ELOA2, MINAR2, GGTA1, SPATS1, KY, GPX2, PABPC1L2B, PTH, CCDC17, KRABD1, GGT5, KLHL33, RAB41, FAM153A, P2RY4, KLHL35, TMPRSS11F, HLF, CD274, AGTR1,
PANX3, TNFRSF19, CHRD, BLNK, ALG10B, C7orf57, CASP14, MYH13, GZMM, ZNF573, ULBP3, NR1I3, CBLN3, CD48, DSG1, SLC6A2, ASCL3, PCDHGB1, LGALS12, C11orf91, VNN2, CXCR5, DGCR6, KAZALD1, CAMK2B,
CDH22, THTPA, EFCAB3, GLDN, MYF5, KCNK7, ESPNL, SERPINB2, CLIC5, APLNR, OR56A4, CST7, WFDC6, GOLGA6C, CALHM1, EVPLL, LMOD3, RRH, CEL, TAAR9, IL1A, SVOP, DCDC2B, AGAP2, FOXE3,
DLX3, PKDREJ, RGS4, CDH10, GABRR2, SLC6A20, APBB3, C2CD4D, PRH2, PCDHA13, GPRC6A, MAEL, NUTM2F, SYTL4, PAGE2B, TEX29, PRAP1, FADS6, OPALIN, GBX1, LMX1A, POTEI, GALNT15, CETP, GPBAR1,
PSMA8, SUN3, CMTM2, ITGAM, TMEM88, MMP12, BAHCC1, GALNT5, MAGEB17, PGM5, LY6G6C, PCSK1, ANXA1, PDK4, DRC1, DNAAF19, DHTKD1, EBF4, HJV, MDM2, FAM24B, TAPT1, DYNLL1, EVPL, ARHGAP40,
LAMB3, ALX1, SMIM24, GLE1, RIOX2, WNT2B, OLA1, GRIPAP1, C5, SETMAR, SEC11A, PCGF6, WDR49, VPS51, LRWD1, TPTE2, KCND3, PURB, H3C6, DEAF1, TRAPPC13, TMEM39B, FMR1, KANSL1L, CDC42BPG,
MCU, KIRREL2, ZNF83, PROKR1, GAB3, TMEM253, KCNJ2, CRHR1, ITGB1BP2, IGF1, CER1, CD36, ZFP28, PLD6, PIGS, FEM1A, KRIT1, ERVFRD-1, ZNF98, CEP170B, UBE2S, RBMX2, CHLSN, C14orf93, RNASEK,
CHCHD6, BUB1, ZNF112, JPH4, SLC25A33, ZNF266, RPL22, SLC35F5, ZBTB22, LGALS8, AOC2, WSCD1, FAM193B, ZNF274, FUNDC2, ITM2C, GMCL1, RERE, H2BC5, PRRC2B, RNPS1, SPATA33, CASD1, SHQ1, PRPF8,
STAMBP, WSB1, EMB, GDF5, B4GALT1, TOR1AIP1

Decreased expression (131):
- SEC63 (SEC63 protein translocation regulator)
- SLC27A2 (solute carrier family 27 member 2)
- CAPN6 (calpain 6)
- ZNF404 (zinc finger protein 404)
- AP5S1 (adaptor related protein complex 5 subunit sigma 1)
- SLX4 (SLX4 structure-specific endonuclease subunit)
- ZHX2 (zinc fingers and homeoboxes 2)
- OR2A7 (olfactory receptor family 2 subfamily A member 7)
- NLRC4 (NLR family CARD domain containing 4)
- DNAH12 (dynein axonemal heavy chain 12)
- ABHD1 (abhydrolase domain containing 1)
- ADAMTS9 (ADAM metallopeptidase with thrombospondin type 1 motif 9)
- RBM46 (RNA binding motif protein 46)
- DNAI2 (dynein axonemal intermediate chain 2)
- ATP6V0A4 (ATPase H+ transporting V0 subunit a4)
- MOGAT3 (monoacylglycerol O-acyltransferase 3)
- GADL1 (GAD like acidic amino acid decarboxylase 1)
- CXCL2 (C-X-C motif chemokine ligand 2)
- CAMK1G (calcium/calmodulin dependent protein kinase IG)
- GH2 (growth hormone 2)
- GIP (gastric inhibitory polypeptide)
- C19orf38 (chromosome 19 open reading frame 38)
- TNFSF13 (TNF superfamily member 13)
- TUBB1 (tubulin beta 1 class VI)
- LRRC56 (leucine rich repeat containing 56)
- TMEM100 (transmembrane protein 100)
- ABCC11 (ATP binding cassette subfamily C member 11)
- RSPH10B2 (radial spoke head 10 homolog B2)
- GET4 (guided entry of tail-anchored proteins factor 4)
- CFAP61 (cilia and flagella associated protein 61)
- CLDN11 (claudin 11)
- PRTN3 (proteinase 3)
- KCTD19 (potassium channel tetramerization domain containing 19)
- C11orf42 (chromosome 11 open reading frame 42)
- OPTC (opticin)
- WNT4 (Wnt family member 4)
- LOC112694756 (uncharaterized LOC112694756)
- TCEA3 (transcription elongation factor A3)
- DNAAF1 (dynein axonemal assembly factor 1)
- NPIPB7 (nuclear pore complex interacting protein family member B7)
- RAB36 (RAB36, member RAS oncogene family)
- S100B (S100 calcium binding protein B)
- SIAH3 (siah E3 ubiquitin protein ligase family member 3)
- PYY (peptide YY)
- AHRR (aryl hydrocarbon receptor repressor)
- HBQ1 (hemoglobin subunit theta 1)
- ILDR1 (immunoglobulin like domain containing receptor 1)
- LRRN3 (leucine rich repeat neuronal 3)
- TMPRSS11E (transmembrane serine protease 11E)
- MMUT (methylmalonyl-CoA mutase)
- TOX2 (TOX high mobility group box family member 2)
- XRCC4 (X-ray repair cross complementing 4)
- GLI2 (GLI family zinc finger 2)
- DENND6A (DENN domain containing 6A)
- DDX46 (DEAD-box helicase 46)
- TBC1D23 (TBC1 domain family member 23)
- OLFML2B (olfactomedin like 2B)
- FAM174A (family with sequence similarity 174 member A)
- RBM27 (RNA binding motif protein 27)
- C2CD5 (C2 calcium dependent domain containing 5)
- OR56A1 (olfactory receptor family 56 subfamily A member 1)
- SPMIP2 (sperm microtubule inner protein 2)
- HNRNPA1L3 (heterogeneous nuclear ribonucleoprotein A1 like 3)
- ZNF267 (zinc finger protein 267)
- RPH3AL (rabphilin 3A like (without C2 domains))
- EXOSC4 (exosome component 4)
- PDPK1 (3-phosphoinositide dependent protein kinase 1)
- SEZ6L (seizure related 6 homolog like)
- DMD (dystrophin)
- ARL17B (ARF like GTPase 17B)
- CACNA1C (calcium voltage-gated channel subunit alpha1 C)
- TARDBP (TAR DNA binding protein)
- LOC124904542 (uncharacterized LOC124904542)
- INTS8 (integrator complex subunit 8)
- MED13L (mediator complex subunit 13L)
- SNX3 (sorting nexin 3)
- PALS2 (protein associated with LIN7 2, MAGUK p55 family member)
- AGPS (alkylglycerone phosphate synthase)
- IFT70A (intraflagellar transport 70A)
- PCDH9 (protocadherin 9)
- XPNPEP1 (X-prolyl aminopeptidase 1)
- MAN2B1 (mannosidase alpha class 2B member 1)
- USP38 (ubiquitin specific peptidase 38)
- COL4A5 (collagen type IV alpha 5 chain)
- FBH1 (F-box DNA helicase 1)
- C11orf52 (chromosome 11 open reading frame 52)
- CCDC149 (coiled-coil domain containing 149)
- PBRM1 (polybromo 1)
- SLC22A15 (solute carrier family 22 member 15)
- QPCTL (glutaminyl-peptide cyclotransferase like)
- JAKMIP3 (Janus kinase and microtubule interacting protein 3)
- TIMM23B (translocase of inner mitochondrial membrane 23 homolog B)
- BCL2L2 (BCL2 like 2)
- HINT3 (histidine triad nucleotide binding protein 3)
- PITRM1 (pitrilysin metallopeptidase 1)
- ARHGAP45 (Rho GTPase activating protein 45)
- YES1 (YES proto-oncogene 1, Src family tyrosine kinase)
- NCBP1 (nuclear cap binding protein subunit 1)
- SLC22A4 (solute carrier family 22 member 4)
- MAN2B2 (mannosidase alpha class 2B member 2)
- EMILIN1 (elastin microfibril interfacer 1)
- NECAB2 (N-terminal EF-hand calcium binding protein 2)
- PLEKHG4 (pleckstrin homology and RhoGEF domain containing G4)
- TMPO (thymopoietin)
- GEMIN4 (gem nuclear organelle associated protein 4)
- WBP11 (WW domain binding protein 11)
- CAP2 (cyclase associated actin cytoskeleton regulatory protein 2)
- CCDC25 (coiled-coil domain containing 25)
- ZRANB3 (zinc finger RANBP2-type containing 3)
- ZNF454 (zinc finger protein 454)
- KSR1 (kinase suppressor of ras 1)
- FKBP5 (FKBP prolyl isomerase 5)
- EPB41 (erythrocyte membrane protein band 4.1)
- UGGT1 (UDP-glucose glycoprotein glucosyltransferase 1)
- AFF4 (ALF transcription elongation factor 4)
- SUMO1 (small ubiquitin like modifier 1)
- RNLS (renalase, FAD dependent amine oxidase)
- TEAD2 (TEA domain transcription factor 2)
- PLA2G12A (phospholipase A2 group XIIA)
- LY75 (lymphocyte antigen 75)
- ASAP1 (ArfGAP with SH3 domain, ankyrin repeat and PH domain 1)
- AOPEP (aminopeptidase O (putative))
- NREP (neuronal regeneration related protein)
- MIS18A (MIS18 kinetochore protein A)
- FBXO41 (F-box protein 41)
- FAM131B (family with sequence similarity 131 member B)
- SH3KBP1 (SH3 domain containing kinase binding protein 1)
- H4C6 (H4 clustered histone 6)
- YRDC (yrdC N6-threonylcarbamoyltransferase domain containing)
- CYP1B1 (cytochrome P450 family 1 subfamily B member 1)
- HSPA8 (heat shock protein family A (Hsp70) member 8)

Gene set: HSF2
heat shock transcription factor 2. The protein encoded by this gene belongs to the HSF family of transcription factors that bind specifically to the heat-shock promoter element and activate transcription. Heat shock transcription factors activate heat-shock response genes under conditions of heat or other stresses. Alternatively spliced transcript variants encoding different isoforms have been found for this gene. [provided by RefSeq, Jul 2011] (NCBI Entrez Gene Database, 3298)
